Clopidogrel_SW 1088
Homo sapiens, Harmonizome dataset Tahoe Therapeutics Tahoe 100M Perturbation Atlas

Clopidogrel perturbation in SW 1088 cell line (Tahoe Therapeutics)

Set type: drug perturbation
Association: gene-drug perturbation associations by differential expression of gene following drug perturbation
Measurement: gene expression by RNA-seq

Increased expression (100):
VIM, COL6A3, B2M, TMSB10, HSP90B1, MT2A, ZC3HAV1, SPARC, ERO1A, TRA2A, ELL2, KCNMA1, FNDC3B, HIP1, SOD2, NAMPT, RABGEF1, COPA, TRIO, ZNF292, COL1A2, SEC24D, AFF4, ITGB1, MMAB,
NDRG1, JARID2, P4HA1, UBA6, HILPDA, COG5, SEC23A, RTN4, CALR, BNIP3L, SKIC3, IGFBP7, SEPTIN2, KMT2E, ESYT2, SERPINE1, SETD5, HSPA5, SDC4, SEC24A, FTL, DSCAM, LOXL2, AKAP9, SEC31A,
MYH9, ADM, OGA, PKM, RNF24, AKAP12, SEPTIN7, TNKS, RAB1A, HOOK2, HSP90AB1, RAP1B, LIMS1, MAP4K4, GLS2, KLF7, COPB1, HIVEP2, YWHAZ, GFPT1, ARFGEF2, SBF2, UBC, SLC16A1, ANKHD1,
ITGA3, BHLHE40, ATP13A3, TAF1D, PDIA6, PJA2, CD44, UBE2D3, TENT2, ACBD3, TNIP1, SFPQ, GOLGA4, S100A10, DLG1, SUCO, NKTR, PRRC1, GLG1, RAB8B, RLF, EIF1, ARL6IP1, KLHDC10, HYCC1

Decreased expression (100):
GAPDH FN1 IGFBP3 EXT1 TNS3 POTEF NIPBL FLOT1 PDE10A PSD3 QKI EFNA5 JMJD1C PDE4D EXOC4 HSP90AA1 ZMYND8 CDK6 GSE1 HLA-A TMEM158 PTMA TRPS1 ASH1L AHNAK
P4HA2 ACTG1 GLIS3 SPDYA EPAS1 HSPD1 ZFAND3 PHC2 TAS2R14 PARP4 RPL38 SLC38A1 MPG HNRNPL PURA TPGS2 CBX3 PSMA7 NUCKS1 RPLP1 NAV2 HLA-E HNRNPK BACE2 RBMX
PCOLCE PRDX1 PCNX2 VKORC1L1 SNW1 EZR RPS23 TIMP3 EIF4G3 EEF2 ACTN4 SETBP1 PCNX4 RPLP2 NCOR2 ENAH RAD51B BRAF SUPT3H SOX5 AGAP1 RPS11 RPS24 RNF213 FBXO11
TM4SF1 FAM20C NSD3 CXCL8 PTPRK SSBP1 STK17A FBXW11 PRKCA CDR2 MED13 FGF14 ERGIC1 NUBPL RPL5 RPL26 SAMD9L RNF216 YAF2 RPL35A CEP104 CSE1L HMGB1 PPIB PRPF40A
